# LJP005 SKBR3 3H-torin-2-10

Organism: Homo sapiens
Source: Enrichr library LINCS L1000 Chem Pert
Set type: genes differentially expressed after treatment with a drug or compound
Resource: https://clue.io/

Up-regulated or higher (82):
- PSPC1 (paraspeckle component 1)
- NPY (neuropeptide Y)
- BAMBI (BMP and activin membrane bound inhibitor)
- H2BC5 (H2B clustered histone 5)
- MT1G (metallothionein 1G)
- PDE4DIP (phosphodiesterase 4D interacting protein)
- CA12 (carbonic anhydrase 12)
- PPIE (peptidylprolyl isomerase E)
- HSPA5 (heat shock protein family A (Hsp70) member 5)
- TBC1D31 (TBC1 domain family member 31)
- STX1A (syntaxin 1A)
- SYBU (syntabulin)
- SLC16A4 (solute carrier family 16 member 4)
- H2BC8 (H2B clustered histone 8)
- TOP2A (DNA topoisomerase II alpha)
- FXYD2 (FXYD domain containing ion transport regulator 2)
- PDGFRL (platelet derived growth factor receptor like)
- RSRP1 (arginine and serine rich protein 1)
- EFNA1 (ephrin A1)
- TUFT1 (tuftelin 1)
- MT1H (metallothionein 1H)
- GOLM1 (golgi membrane protein 1)
- CCL2 (C-C motif chemokine ligand 2)
- NAMPT (nicotinamide phosphoribosyltransferase)
- GADD45A (growth arrest and DNA damage inducible alpha)
- SLC35A3 (solute carrier family 35 member A3)
- CLDN8 (claudin 8)
- DENND2D (DENN domain containing 2D)
- SFRP1 (secreted frizzled related protein 1)
- MT1E (metallothionein 1E)
- VCAN (versican)
- KDM3A (lysine demethylase 3A)
- P3H2 (prolyl 3-hydroxylase 2)
- CCL20 (C-C motif chemokine ligand 20)
- SQOR (sulfide quinone oxidoreductase)
- TOM1L1 (target of myb1 like 1 membrane trafficking protein)
- CDK12 (cyclin dependent kinase 12)
- SRGN (serglycin)
- SAT1 (spermidine/spermine N1-acetyltransferase 1)
- PDLIM5 (PDZ and LIM domain 5)
- TEX10 (testis expressed 10)
- HERPUD1 (homocysteine inducible ER protein with ubiquitin like domain 1)
- KLF6 (KLF transcription factor 6)
- CDKN1B (cyclin dependent kinase inhibitor 1B)
- RGS1 (regulator of G protein signaling 1)
- NEFL (neurofilament light chain)
- DEPP1 (DEPP autophagy regulator 1)
- CXCL8 (C-X-C motif chemokine ligand 8)
- ZNF451 (zinc finger protein 451)
- MT1F (metallothionein 1F)
- TSC22D3 (TSC22 domain family member 3)
- PDE1A (phosphodiesterase 1A)
- TFAP2B (transcription factor AP-2 beta)
- TAF2 (TATA-box binding protein associated factor 2)
- WASHC4 (WASH complex subunit 4)
- CYFIP2 (cytoplasmic FMR1 interacting protein 2)
- MT1HL1 (metallothionein 1H like 1)
- MT1X (metallothionein 1X)
- ZDHHC6 (zDHHC palmitoyltransferase 6)
- ANXA5 (annexin A5)
- FBXO38 (F-box protein 38)
- ACSL1 (acyl-CoA synthetase long chain family member 1)
- KHDC4 (KH domain containing 4, pre-mRNA splicing factor)
- GADD45B (growth arrest and DNA damage inducible beta)
- NUSAP1 (nucleolar and spindle associated protein 1)
- TMC5 (transmembrane channel like 5)
- CNDP2 (carnosine dipeptidase 2)
- TNFAIP3 (TNF alpha induced protein 3)
- NFKBIA (NFKB inhibitor alpha)
- TOB1 (transducer of ERBB2, 1)
- DDIT3 (DNA damage inducible transcript 3)
- NEAT1 (nuclear paraspeckle assembly transcript 1)
- IFRD1 (interferon related developmental regulator 1)
- JMJD6 (jumonji domain containing 6, arginine demethylase and lysine hydroxylase)
- HBP1 (HMG-box transcription factor 1)
- LDLR (low density lipoprotein receptor)
- CDKN1A (cyclin dependent kinase inhibitor 1A)
- NPTX2 (neuronal pentraxin 2)
- PDZK1IP1 (PDZK1 interacting protein 1)
- HOOK2 (hook microtubule tethering protein 2)
- DUSP1 (dual specificity phosphatase 1)
- EDN1 (endothelin 1)

Down-regulated or lower (77):
KRT5, CTSH, LAPTM4B, SLC6A8, RBP1, RARRES2, IGHM, AKR1C3, PLCXD1, B4GALT5, IGKV4-1, SELENOP, NQO1, LSM4, KRT13, A2M, ITIH2, AKR1C1, IGL, FABP4, IGLV3-19, CAV2, ZMIZ1, IGLJ3, CCND2,
DHRS2, CSTA, ADO, RPS11, COL4A5, GCLM, SNN, AHSG, PPP1R3C, PLAC8, JCHAIN, GNAS, PRKCB, ADARB1, RUNX3, ACTN1, YTHDF1, IGKV1-5, RRS1, SOWAHC, NR2F6, FASTKD5, CDC25A, TF, EIF5A,
CD58, DTX4, JAG1, CADM1, HACD3, CTNND1, IDH1, CYP4B1, NDRG2, SPTBN1, PRSS2, TACSTD2, CDK2AP1, WT1, HBB, IGHD, CP, IGLV2-23, SELL, ANP32A, AKR1C2, SLC6A14, INPP5A, ZNF512B, PIK3R1,
IGKC, CAMK2N1
